Organism: Homo sapiens
Source: Enrichr library RNAseq Automatic GEO Signatures Human
Set type: genes differentially expressed between conditions of a GEO RNA-seq study

Up-regulated or higher (250):
AACS, ABCA5, ABCB6, ACAP1, ACCS, ACP5, ACSL1, ACSL5, ADAM15, AIG1, AKAP7, AKR1C3, AL592183.1, ALDH1A1, AMT, ANKRD36BP2, APOL3, ARHGEF2, ARHGEF37, ARL9, ASRGL1, ATP7B, BCL11A, BSPRY, C17orf107,
C22orf23, CA1, CA2, CA3, CABLES1, CAPN5, CAPRIN2, CARD16, CCDC152, CCS, CD274, CD40, CD47, CD82, CDH1, CDK14, CDK2AP2, CDYL2, CIDEB, CLGN, CLIC2, CMBL, CNTROB, COLQ, CPEB1,
CREB3L1, CTDSPL, CTNNA1, CTSZ, CUZD1, DDO, DEXI, DHX58, DNAJA4, DPEP3, DSTYK, DUSP1, DUSP18, EID3, EPDR1, EVA1C, FAM24B, FAM50B, FCGRT, FGFRL1, FHIT, FHL2, FO538757.1, FOXP1, FRG1GP,
FZD1, GALNT5, GFOD1, GFOD2, GTSF1, GUCD1, HBB, HBBP1, HBD, HDAC11, HENMT1, HES6, HOMER2, HSBP1L1, HSD3B7, HSPA2, HSPA6, HYI, HYLS1, IFITM4P, IL17RC, IMPA2, INF2, ITPKB, JAKMIP1,
KCNN4, KCTD11, KIAA0930, KIF21A, LDLRAD4, LDLRAP1, LGALS3, LGALS9, LINC03040, LNX2, LRP1, LRRC37BP1, LTBP3, MAP2K2, MAP3K5, MAP3K7CL, MAP7, MAP9, MARVELD2, ME3, MEST, MGLL, MICALL1, MOB3C, MSRB3,
MYZAP, NBL1, NBPF14, NCS1, NECAB1, NECTIN1, NEDD4L, NEURL1B, NFIA, NFIX, NKAPL, NKX3-1, NNT, NOTCH2NLA, NUDT16L2P, OCIAD2, OSBPL5, P4HTM, PARP10, PARP15, PDK2, PGAP4, PHETA2, PHYHD1, PLEKHH3,
PLOD3, PLPP4, POMC, POMGNT2, PPP1R9B, PPP2R5B, PRKAR1B, PRR34, PRRG4, PRSS21, PTCHD3P1, PURA, QNG1, RAB6B, RANBP10, RAP2B, RASA4CP, REC8, RGS3, RHOF, RIBC2, RIPOR1, RNF182, RP11-134G8.6, RP11-152F13.13,
RP11-366M4.11, RP11-420K14.2, RP11-673C5.1, RP11-726G1.1, RP11-755J8.1, RP11-798K23.5, RP5-961K14.2, RPL23AP1, S1PR4, SACK1F, SAMD9L, SDC4, SEC14L2, SEC14L3, SEPTIN5, SERINC2, SERINC5, SERPINE2, SFI1, SGPP1, SKAP1, SLC10A4, SLC18B1, SLC22A16, SLC2A14,
SLC2A4RG, SLC39A4, SLFN11, SLFN13, SNTB1, SPATA20, SPESP1, SPON2, SPTBN2, SPTLC2, ST6GALNAC4, STK25, STOM, STRIP2, STX1B, STXBP1, SULT1A3, SYNGR1, TACC1, TAFA2, TBC1D3L, THRB, TMEM238, TNS3, TNXB,
TREX1, TRIM61, TSPAN33, TSPAN4, TSPO, TUBB2A, TUBG2, TXNRD2, UBA7, UBXN11, VAV2, WASH7P, XAF1, XRRA1, YBX2, ZAR1, ZDHHC2, ZFP3, ZFP90, ZNF132, ZNF257, ZNF280D, ZNF562, ZNF620, ZNF83

Down-regulated or lower (250):
BEX1, WDCP, COX6A1P2, P3H2, SMN2, RP11-109L13.1, AC004057.1, SNHG33, ADD3, SERPINB6, FAIM2, CDKN2A, HBZP1, ARID3A, PDCD5, CCDC50, NT5DC4, RPL3P7, ESRRG, ACKR2, IRX5, CCDC22, IGF2BP3, CCDC33, CCR7,
EXOC3L4, SOD3, GABRE, CTSE, ENPEP, PLXNA4, RRAS2, MPDZ, PRXL2A, MYO18B, ELAPOR2, ENC1, CELF3, PPP1R21, PLD1, SGK1, TGFBR1, TJP2, TDH, MXRA8, POMZP3, RBFOX2, FZD2, FAM222A, RGPD1,
SYP, KSR1, ST3GAL5, HIF3A, ACTR8, PTCH1, LONRF3, ADAMTSL4, MBTPS2, AP000304.12, KRT19, SKIL, NXF3, SIPA1L1, ASAH1, ZNF689, CCDC8, IL40, PRDM11, MT1X, PNCK, CPS1, SLC30A10, FAT1, INVS,
REEP6, GATA5, DESI1, MEIS2, EDIL3, COL4A5, SLC7A4, ANKRD46, ZFTA, C11orf96, CEP85L, KCNC3, LINGO1, PLOD2, HMGB1P5, TUBAL3, MAGI3, PRDM5, GEMIN7, BAG3, ENPP1, REEP1, ARID3B, RP11-255H23.2, MLLT3,
APBA2, FBXO17, TRMT10A, SNCAIP, PRKD3, ROBO2, DPF3, PTPN13, CASP7, RPL13P12, TUBB6, HIC2, PCGF2, CERS4, GMPPA, TFCP2L1, RP11-665C16.9, ADA, RAI14, MTND1P23, NETO2, RELN, DGKH, HBG2, ZBTB34,
HBG1, PNMT, KRT10-AS1, WNT3, CCNJL, INHA, TMCC3, BAIAP2, CACHD1, DLK1, CYRIA, FBP2, EDA2R, GCHFR, MRAP2, TEX13D, CTC-575D19.1, PRSS8, SMAD6, PODXL, TSPAN32, DNLZ, SBF2, PPP1R3C, ST6GALNAC3,
MRPS6, HEPH, CRYM, UBE2E2, SACK1A, STK26, PPIAP22, NECTIN2, PHKA1, TF, NT5DC2, MRC2, ATP8A1, RFT1, ANKRD18B, SLC25A43, SNX18P3, DIAPH2, SERPINI1, MTHFD1L, NECAB3, ANXA4, MYT1, POR, FEZ1,
ABRAXAS1, CHPF, PDLIM7, AC104389.2, CD93, CFAP210, STXBP6, RNF7, EIF5AP2, SLC9A2, GPHN, CXXC1P1, CPNE5, FDXR, ICAM4, IGF2BP1, BCL2L2-PABPN1, SNTA1, MYO6, RPS26P4, MYO5B, TRABD, TP53I3, HBZ, SLC16A1,
DERL1, ALDH1B1, OBSL1, CORO2A, STRA6, HBE1, PLXNA2, LIN28B, FBLN2, TMED7-TICAM2, ACTN2, APPL1, KIAA0040, ANO1, HSPE1-MOB4, CTBP2, CPED1, NHEJ1, AMH, CYP2F2P, PCSK6, GAS2L1, SPINDOC, RASL10A, MYLK3,
ME2, RIIAD1, UACA, CAMKV, ASIC4, RAB3A, AKIRIN1, HM13, GSDME, KCTD6, ST8SIA1, CCDC144NL, ABAT, TMEM74B, FBN1, DHRS11, CLXN, PLCB1, DSC2, COL23A1, PKIB, MAP4K2, MTCO3P22, PTGR1, SLC39A8

Set: Impact Erythroid Progenitor Differntiation GSE125196 1
Study: GSE125196
